# BRD-A10977446_CARVEDILOL_HCC515_24.0_h_10.0_um

Organism: Homo sapiens
Source: Harmonizome dataset LINCS L1000 CMAP Signatures of Differentially Expressed Genes for Small Molecules
Set type: small molecule perturbation
Association: gene-small molecule associations by differential expression of gene following small molecule perturbation
Measurement: gene expression by L1000 assay

Increased expression (86):
1060P11.3, ACP3, ALDOB, ALOX5, ANOS1, AZGP1, BBOX1, CAMP, CD24, CD55, CD74, CD9, CDC42EP3, CKB, CLDN8, CLIC3, CPE, CRABP2, CTNND1, CYP4B1, DBI, DIO1, DIPK1A, DOK5, DPP4,
EZR, FCHO1, FGFR2, FLT1, FOLR1, FRZB, FZD1, GJA1, GPM6A, GSTA1, H1-2, H2AC6, H2AC8, H2BC21, H2BC5, HBP1, HIRA, HLA-DPA1, HLA-DRA, HSD17B6, HSP90AB1, HSPA4, ID4, INHBB, INSIG1,
IPO13, KDR, KRT19, LIMCH1, LPAR6, MBOAT7, MME, NEB, NXN, OLFM4, P3H2, PDE4B, PDLIM3, PIK3CA, PLA2G4A, PON3, RAB21, RAI14, RGCC, RNASE1, SCGB1D2, SERPINA1, SLC27A3, SLC5A3, SRGN,
SYNGR1, TACSTD2, TBXA2R, TESK1, TFAP2A, TMEM158, TNFSF10, TNNT1, TPMT, VEGFA, WNT5A

Decreased expression (60):
- ABHD2 (abhydrolase domain containing 2, acylglycerol lipase)
- AKR1C1 (aldo-keto reductase family 1 member C1)
- AKR1C2 (aldo-keto reductase family 1 member C2)
- ALDH1A3 (aldehyde dehydrogenase 1 family member A3)
- BST2 (bone marrow stromal cell antigen 2)
- CCL19 (C-C motif chemokine ligand 19)
- CD59 (CD59 molecule (CD59 blood group))
- CDKN2A (cyclin dependent kinase inhibitor 2A)
- CST3 (cystatin C)
- CXCL5 (C-X-C motif chemokine ligand 5)
- CXCL8 (C-X-C motif chemokine ligand 8)
- CYBA (cytochrome b-245 alpha chain)
- DICER1 (dicer 1, ribonuclease III)
- DNMT3B (DNA methyltransferase 3 beta)
- ELK3 (ETS transcription factor ELK3)
- EVL (Enah/Vasp-like)
- FABP5 (fatty acid binding protein 5)
- FAM171A1 (family with sequence similarity 171 member A1)
- FOSB (FosB proto-oncogene, AP-1 transcription factor subunit)
- GAS1 (growth arrest specific 1)
- GCH1 (GTP cyclohydrolase 1)
- GFUS (GDP-L-fucose synthase)
- GNAI1 (G protein subunit alpha i1)
- GOLGA8A (golgin A8 family member A)
- HOXB7 (homeobox B7)
- HOXC6 (homeobox C6)
- HSD17B11 (hydroxysteroid 17-beta dehydrogenase 11)
- ID1 (inhibitor of DNA binding 1)
- IGF1R (insulin like growth factor 1 receptor)
- KLC1 (kinesin light chain 1)
- LAMC2 (laminin subunit gamma 2)
- NFIB (nuclear factor I B)
- NGRN (neugrin, neurite outgrowth associated)
- NKTR (natural killer cell triggering receptor)
- NNMT (nicotinamide N-methyltransferase)
- NR2F2 (nuclear receptor subfamily 2 group F member 2)
- PCDH9 (protocadherin 9)
- PIK3R1 (phosphoinositide-3-kinase regulatory subunit 1)
- PLAC8 (placenta associated 8)
- PROM1 (prominin 1)
- PTER (phosphotriesterase related)
- RPS27L (ribosomal protein S27 like)
- S100A2 (S100 calcium binding protein A2)
- SELL (selectin L)
- SERPINA3 (serpin family A member 3)
- SLC20A1 (solute carrier family 20 member 1)
- SLC26A2 (solute carrier family 26 member 2)
- SNHG32 (small nucleolar RNA host gene 32)
- SRSF7 (serine and arginine rich splicing factor 7)
- STAT3 (signal transducer and activator of transcription 3)
- TFF3 (trefoil factor 3)
- TGFBI (transforming growth factor beta induced)
- TGFBR2 (transforming growth factor beta receptor 2)
- TMED9 (transmembrane p24 trafficking protein 9)
- TMEM260 (transmembrane protein 260)
- TNFAIP3 (TNF alpha induced protein 3)
- TSPAN13 (tetraspanin 13)
- TSPAN8 (tetraspanin 8)
- TXNDC9 (thioredoxin domain containing 9)
- UAP1 (UDP-N-acetylglucosamine pyrophosphorylase 1)
